Organism: Mus musculus
Source: Enrichr library TF Perturbations Followed by Expression
Set type: genes differentially expressed after knockdown, knockout, mutation or overexpression of the named gene
Resource: http://www.ncbi.nlm.nih.gov/geo/

Up-regulated or higher (269):
Abhd1, Ablim1, Acacb, Ackr1, Acot4, Acsl4, Actg1, Acvr2b, Adat2, Adi1, Ago2, Agt, Alad, Aldh1b1, Amdhd1, Anxa1, Ap4s1, Apcs, Apoa4, Apoc2, Arf5, Por, As3mt, Asl, Atad3a,
Atf5, Atp4a, B3galnt1, Bcat2, Bckdhb, Bloc1s1, Bnip3, Bpnt1, Brap, Btg2, Cbx4, Cd207, Cd99, Churc1, Coq8b, Cox6b2, Cptp, Crcp, Creld2, Crip1, Crybg3, Csrp1, Ctse, Cyb561, Cyp17a1,
Cyp26a1, Cyp39a1, Dact1, Dclre1a, Dedd2, Derl3, Dhcr7, Dnajb11, Dstn, Dusp1, Dynll1, Ebp, Ebpl, Elmod3, Elovl1, Elovl5, Elovl6, F12, Fabp5, Fam167b, Fam20b, Fam32a, Fam3c, Fdps, Fgl1,
Fkbp5, Flnb, Fmo1, Foxa3, Fst, Fzd4, Fzd8, G0s2, G6pc1, Gadd45g, Gde1, Gdf10, Gdf2, Gdpd3, Gnat1, Golim4, Got1, Gpcpd1, Guk1, H2bc13, H4c2, H4c3, Hal, Hexb, Hgfac,
Hmox1, Hspa4l, Hsph1, Htatip2, Hyal1, Hyou1, Id1, Id2, Igfbp1, Igfbp5, Il17ra, Il17rb, Il1rn, Impact, Inmt, Irf6, Isyna1, Itih2, Itpr1, Kdm2b, Klf10, Krtcap2, Kyat3, L3hypdh, Lad1,
Lcn2, Ldb1, Leng1, Lpin1, Lrp4, Lyplal1, Lyrm2, Map3k5, Gck, Mbd1, Mbnl1, Med21, Mknk2, Mmd2, Mpv17l, Mpzl2, Mrpl23, Mtap, Nab2, Nampt, Neat1, Nedd1, Nek3, Ngef, Ngrn,
Nnmt, Nnt, Nop58, Nrbp2, Nrep, Nrg4, Nrp1, Nucb2, Oaf, Ocel1, Odc1, Ogfrl1, Onecut1, Id3, Osbpl2, P2ry1, Pacs2, Paics, Pam, Papss1, Parp16, Pdia3, Per2, Pex26, Phlda1,
Pigp, Pla1a, Plin5, Plk3, Pm20d1, Pmvk, Pnp, Ppa1, Ppargc1b, Ppat, Ppib, Ppl, Prg4, Pkd2, Prlr, Prodh2, Cap1, Prtn3, Prxl2b, Ptp4a1, Pttg1, Rab30, Rasl11b, Rbp1, Rchy1,
Rdh11, Retreg1, Rgs1, Rgs5, Rhoj, Rnf145, Rorc, Rpn1, Rtn4, Rusc2, S100a8, Sae1, Sap30, Sds, Sdc1, Sdf2l1, Sdsl, Sec14l4, Serpina10, Serpina6, Slc10a2, Slc25a15, Slc25a22, Slc25a25, Slc25a47,
Slc38a3, Slc3a1, Slc45a3, Slc46a3, Slc7a2, Slpi, Smad6, Snd1, Snx10, Acat2, Socs2, Xdh, Spns2, Sptlc2, St3gal5, Steap4, Stx2, Sulf2, Sult1a1, SULT1D1P, Tango2, Tbc1d8, Tbcb, Tent5c, Tes,
Thrsp, Timm10, Tm6sf2, Tmco4, Tmem184c, Tmem37, Tmem41a, Tmem50b, Tob1, Trim24, Tspan4, Tstd1, Txnip, Usp2, Vnn3, Wee1, Zbtb20, Zfr, Zkscan1

Down-regulated or lower (220):
Ppp1r3c, Aldh7a1, Cald1, Anxa5, Cxcl14, Lpl, Ahr, Sh3bgrl, Col3a1, Il1r1, Mtm1, Snrpe, Abcb10, Ephx2, Mmd, Hao1, Gstm2, Galk2, S1pr1, Efr3a, Hsd17b2, Hnmt, Lrat, Inhbc, Pla2g12a,
Cxcl13, Smagp, Gsta4, Wdtc1, Glul, Gclc, Fbxo21, Cd163, Copa, Mif4gd, Sec23b, Cd52, Moxd1, Selenbp1, Rad51b, Cxcl1, Cd81, Rad23b, Nudt7, Gstp1, Alas2, C6, F2r, Sntg2, Cmtm6,
Hsd17b13, Ell2, Glyctk, Scg3, Nr1i3, Clec7a, Scand1, Obp2a, Cela1, Slc30a5, Stbd1, Enpp5, Meg3, Asns, Casp6, Elovl3, Aadac, Tnfaip8l1, Pdgfc, Pcp4l1, Smo, Arl6ip1, Igfbp3, Kmo, Lasp1,
Fpr2, Cpeb2, Dct, Plekhb1, Cpox, Dazap2, Mettl23, Chpt1, Cpeb4, Mcrip1, Lrp5, Slc38a2, Fgd6, Fabp2, Gclm, Ephx1, Hsd17b4, Pls3, St3gal3, Actl6a, Vsig4, St7, Hsd17b11, Cyp7b1, Tpmt,
Coq8a, Trib3, Nme7, Pdzrn3, Sec11c, Cybb, Sgk2, Ddc, H1f9, Mlh1, P2rx4, Septin9, Lgr5, Pparg, Gstm1, Prkra, Cd5l, Hmgcs1, Rab24, C9, Psmg2, Cul4a, Slc15a4, Pnpla7, Elovl2,
Bdh1, Sucnr1, Wsb1, ADGRE4P, Cers2, Phldb2, Ifrd2, Alas1, Cyp8b1, Wdr6, Dio1, Hsd3b7, H2az1, Fabp1, Aadat, Clpx, Idh1, Aldh1a1, Bst2, Atp11c, Ppox, Cdh1, Tlcd4, Tsen34, Csad,
Socs3, Abcd3, Nudcd3, Smpd2, Pnrc2, Hhex, Lactb, Crot, Cks1b, Manba, Errfi1, Ghr, Dapk2, Apob, Tyw5, Arhgef10, Coq7, Slc4a4, Spast, Fermt2, Gsta1, Nkiras1, Irf7, Aox1, Tbcel,
Abhd3, Ptprf, Prkd3, Kcnd3, Ndufb6, Inca1, Oaz1, Tfpi2, F11, Ihh, Abcc3, Cyp7a1, Ddit4, Npr2, Sgpl1, Abcg2, Stk25, Cnmd, Mad2l2, Ivns1abp, Trit1, Cat, Nr1d1, SAA3P, Nav2,
Dram2, Lrrc40, Clec4f, Ethe1, Snhg11, Mtx2, Cep85, Slc16a1, Recql5, Gbp6, Mia2, Pygl, Omd, Vnn1, Ppm1m, Eps8l2, Serpine2, Lgals1, Adh4, Tspan12

Set: NR1I3 KO MOUSE GSE40120 CREEDSID GENE 3067
Study: GSE40120
